# AGTR1 knockdown 96h A375

Organism: Homo sapiens
Source: Enrichr library L1000 Kinase and GPCR Perturbations
Set type: genes differentially expressed after knockdown, knockout, mutation or overexpression of the named gene
Resource: https://clue.io/

Up-regulated or higher (300):
IGFBP5, GUCY1B2, POGZ, TAPT1, ZMAT3, KDR, HOXB5, COLQ, IGF2-AS, HLA-E, TRIP11, CEP41, PHAF1, ZMYM5, SLC45A2, DAPP1, CCR8, LMAN2, ZBTB33, KCTD17, FFAR2, PSG11, MYCNOS, MPDZ, ATXN7L3B,
TMED10, CANT1, SAP30L, ZNF492, NDST4, SBNO1, GDAP1, CA5B, OSBPL7, ZNF277, ATP8B3, TAF11, CCR3, SP110, NDUFB8, ADAMTS13, OSM, KLHL22, RIMS2, TUBA4B, NGB, RUFY3, PPP1R2, CCDC92, PODNL1,
VPS4B, ARHGEF15, MARK3, LINC01587, EGF, RFC5, LRRFIP1, KCNMB4, AMPD2, BBX, APOBEC3F, CHRM4, ZNF44, NKX2-5, OR7A10, APAF1, CDH5, PLEKHA1, NPY6RP, GP5, PHC3, PDE6B, SWAP70, ZFP64, TEX28,
SLC17A5, TSPYL4, OR2S2, NOL7, KCNA4, GNPTAB, HCN2, HS3ST2, ART1, PATZ1, OSBPL10, ZNF669, PRDM8, FAM106A, PDE4C, KIF25-AS1, ARID5B, ERC2, HAUS2, PMS2P2, OR7C1, KLHL28, VPS11, P4HTM, DLX6,
ENTREP2, NUP50, RPL23AP7, SUGP1, SLCO1C1, PKN2, TAAR5, HFE, CHST3, TCEAL1, GP6, SS18, CASP8, MKRN3, C1QTNF1, FYN, DYNC2I1, ZNF75D, INPP4A, WDR73, INPP5F, ZFYVE26, LOC440434, ANP32A-IT1, N4BP1,
MGAT3, ARFGEF2, NFYA, ATG3, PNISR, PNMA1, CYSLTR1, EFR3A, CELF3, SCAF4, STN1, ZC3H7B, SLC25A30, CD84, ILRUN, RNF5, BEST1, GSDMB, PCGF1, SEMA6A, ANGPTL8, ZNF34, SIGLEC1, TSHZ2, PBX2,
VPS37B, WDR7, ZNF160, MGA, TMEM183A, GUCA1B, TEX14, LRRC36, TAF2, SULT1B1, ELP6, CLCN4, ALG13, RALGPS2, KIAA1654, NIPSNAP2, MAPKAPK5, NCALD, VPS53, MT4, ERCC4, ZNF821, PREX2, RANBP17, SEC24D,
ZNF721, LGI1, VDAC3, SMAP1, SLC22A17, KCNA10, KIR2DS4, CDC14A, CCDC30, EDA, LIMD1, F13A1, ADGRG6, EIF3A, LOC644450, CHAT, PRKAG2, ORC3, HNF1A, POLR1B, RTF1, CRABP1, B4GALT1, CDH2, ACTL7B,
XYLB, EXOSC2, EPOR, SLC12A4, MEOX2, ZFP36, KLHL18, TUT4, CRH, KIN, FABP7, PTPRH, PCDHA9, TMEM212, CD99, PILRA, XRCC1, PHF24, ATP6V1F, PNN, ADAMTS3, TNFRSF10C, LINC00597, CLSTN2, DIP2A,
UBQLN4, CCDC28A, MYB, ALPK1, SORT1, IGSF6, SIRAL2, GLB1L, HCRTR1, EGR1, RAPGEF3, FBXW12, TAX1BP1, EPS8L3, RPS6, ITSN2, ATPAF2, HESX1, H6PD, ADAM20, SF3B5, CDC40, SPSB1, PMS2P5, ZNF274,
KCNJ14, SIT1, MPHOSPH9, QRSL1, AMDHD2, CASP2, ATP8B1, COQ8B, ATG10, MED6, MYO9B, NR2C1, SLC25A31, CCNH, TAOK1, NEUROG2, CPNE6, AMELX, SMCHD1, GUCA2B, POGLUT2, GFRA4, TASL, RRS1, BCHE,
TRPV4, KIAA0319, NCOR1, GTPBP2, PTCH2, GON4L, TBXT, SLC9A7, UTP6, MSX2, IBA57, ABCC9, STC2, SSB, DIS3, EFEMP2, LOC729164, TSPY1, TMPRSS5, ZNF14, PSMD9, CDH6, L3MBTL1, CASP10, LRRC31

Down-regulated or lower (300):
A1CF, ABCC8, ACO1, ACTG2, ADCY8, AGAP1, AGL, AGMAT, AKAP8, ALDH1B1, ALOX12B, ALOXE3, ANKRD17, ANKRD2, APBA1, APOC1, ARFRP1, ARHGEF28, ARHGEF5, ASAP3, ASF1B, ATP8B4, ATXN7L1, AUNIP, B9D1,
BAHD1, BPI, BPNT2, BTD, C10orf88, C1orf56, C5AR2, CA1, CA2, CACNA1S, CACNG1, CAMK2A, CAMK2N1, CARHSP1, CCDC70, CCNE1, CDC20, CDKN2B, CEBPB, CELA3A, CELF1, CENPO, CGRRF1, CLCC1, CLDN11,
CNGA3, CNOT1, COMMD4, CPA1, CPS1, CPTP, CRHR2, CROCC, CRTC1, CRY2, CST4, CST8, CTSE, CTSF, DDR2, DDX46, DDX51, DDX6, DENND4B, DERL2, DHX57, DIAPH3, DIPK1A, DLG4, DNAAF8,
DNAJC16, DNAJC6, DOCK1, DRD4, DROSHA, DYNLT3, EIF2B4, EIF4G2, ELAC2, ELF1, EPN2, EPN3, ERCC6L, FABP4, FAM20B, FEM1B, FEN1, FKBP4, FKBP6, FKRP, FNDC8, FOXB1, FOXN1, FRMD4B, FTSJ1,
GDF9, GFI1B, GFPT1, GLCE, GLI3, GLMN, GNA11, GNB1, GOLGA1, GOLGA2P5, GPC4, GPR135, GUCY2D, HDAC11, HIRIP3, HKDC1, HOXB9, HOXC10, HSPA14, IDH1, IGF1R, IGH, IGHD, IHH, IKZF4,
IL3, INTS14, ISCA1, JAK3, JMJD4, KAT2B, KCNA2, KIF18A, KIF1C, KLHL41, KLRD1, KRT3, KRT37, KRT76, KSR1, LBP, LIM2, LOC100129648, LOC400084, LONRF3, LPCAT3, LRAT, LRP1, LSM5, LTA,
MAN2C1, MAPK6, MBD4, MFAP3, MGAM, MGAT4B, MIS12, MRPL49, MST1R, MT1X, MTHFR, MTHFSD, MTRR, MVB12B, MYF6, MYH6, MYL3, MYOD1, MYOZ3, NCAPG2, NCBP1, NCDN, NCKIPSD, NEB, NHEJ1,
NIN, NOP10, NPAS1, NR2F6, OR10C1, OR2H2, ORMDL2, OTOF, OTULINL, PACS2, PANX1, PAX7, PAX9, PAXBP1, PCNT, PCSK6, PDCL, PDK1, PDLIM7, PDZK1, PEAK1, PHF2, PHF8, PIK3R4, PIWIL2,
PKP3, PLAA, PLEKHH3, PLEKHM1, POLR1D, PPIEL, PRDM5, PRDX6, PRELID3A, PRKACA, PRKRIP1, PRPH2, PRSS53, PSMC3, PTMS, PTPRE, PUF60, PYCR1, RAB11B, RAD51AP1, RCAN2, RFWD3, RGS19, RHBDL1, RIF1,
RNF41, RPL39, RPL3L, RPS27A, RPS6KC1, RPUSD2, RYR1, SCLY, SCN4A, SCNN1D, SCUBE3, SECISBP2, SH3BGRL3, SHLD2, SIGLEC8, SIRPB1, SLC14A2, SLC22A6, SLC25A20, SLC29A2, SLC29A3, SLC2A8, SLC30A5, SLC35D1, SLC4A1,
SLC5A1, SLCO5A1, SMARCD1, SMG6, SMURF2, SNTB2, SNX17, SPEF1, SPINT1, SPN, SPTAN1, SPTLC1, STUB1, SYT11, SZT2, TADA2A, TBC1D13, TCL1B, TCTN2, TEX11, TEX261, TGFBR1, TIAM1, TLCD3A, TMC7,
TMEM176B, TMEM209, TMPRSS4, TNFRSF25, TNMD, TRIM15, TRIM3, TRIP13, TTI2, TUBG2, UCP3, UGT8, UQCRH, URB2, USP6NL, VPS4A, WASHC5, XK, XKR8, YJU2B, ZBTB7C, ZFHX3, ZFPL1, ZNF337, ZNF613
